Set: CPC006 VCAP 6H-mw-a1-12-10.0
Species: Homo sapiens
Database: Enrichr library LINCS L1000 Chem Pert
Set type: genes differentially expressed after treatment with a drug or compound
Resource: https://clue.io/

Up-regulated or higher (59):
- PHGDH (phosphoglycerate dehydrogenase)
- ZNF586 (zinc finger protein 586)
- BEX4 (brain expressed X-linked 4)
- FN1 (fibronectin 1)
- BABAM2 (BRISC and BRCA1 A complex member 2)
- PSORS1C2 (psoriasis susceptibility 1 candidate 2)
- TRPM3 (transient receptor potential cation channel subfamily M member 3)
- CENPC (centromere protein C)
- DICER1 (dicer 1, ribonuclease III)
- EPB41L1 (erythrocyte membrane protein band 4.1 like 1)
- GNRHR (gonadotropin releasing hormone receptor)
- CFAP68 (cilia and flagella associated protein 68)
- TBXA2R (thromboxane A2 receptor)
- ACRV1 (acrosomal vesicle protein 1)
- NREP (neuronal regeneration related protein)
- PCDHB17P (protocadherin beta 17 pseudogene)
- ESRRA (estrogen related receptor alpha)
- IGHM (immunoglobulin heavy constant mu)
- RETREG2 (reticulophagy regulator family member 2)
- GBE1 (1,4-alpha-glucan branching enzyme 1)
- HSP90B1 (heat shock protein 90 beta family member 1)
- TAF4 (TATA-box binding protein associated factor 4)
- UBE3B (ubiquitin protein ligase E3B)
- AURKA (aurora kinase A)
- EPS8 (EGFR pathway substrate 8, signaling adaptor)
- ANKRA2 (ankyrin repeat family A member 2)
- ARHGAP12 (Rho GTPase activating protein 12)
- ATP5PF (ATP synthase peripheral stalk subunit F6)
- PTK2B (protein tyrosine kinase 2 beta)
- PTMA (prothymosin alpha)
- EHD2 (EH domain containing 2)
- DBH (dopamine beta-hydroxylase)
- MYLK (myosin light chain kinase)
- SKIC2 (SKI2 subunit of superkiller complex)
- IL17RC (interleukin 17 receptor C)
- NR4A2 (nuclear receptor subfamily 4 group A member 2)
- TADA3 (transcriptional adaptor 3)
- INVS (inversin)
- ARHGAP25 (Rho GTPase activating protein 25)
- ARHGAP26 (Rho GTPase activating protein 26)
- STX1A (syntaxin 1A)
- ABI2 (abl interactor 2)
- CAPRIN1 (cell cycle associated protein 1)
- ASRGL1 (asparaginase and isoaspartyl peptidase 1)
- GOLGB1 (golgin B1)
- APBB2 (amyloid beta precursor protein binding family B member 2)
- HSPH1 (heat shock protein family H (Hsp110) member 1)
- SYNGR3 (synaptogyrin 3)
- DYNLT1 (dynein light chain Tctex-type 1)
- RNF34 (ring finger protein 34)
- COPZ2 (coat protein complex I subunit zeta 2)
- POLG2 (DNA polymerase gamma 2, accessory subunit)
- GLRA3 (glycine receptor alpha 3)
- DDX19A (DEAD-box helicase 19A)
- OAS1 (2'-5'-oligoadenylate synthetase 1)
- MELK (maternal embryonic leucine zipper kinase)
- WNT7A (Wnt family member 7A)
- BSPRY (B-box and SPRY domain containing)
- WSB2 (WD repeat and SOCS box containing 2)

Down-regulated or lower (32):
- ABCE1 (ATP binding cassette subfamily E member 1)
- ABHD5 (abhydrolase domain containing 5, lysophosphatidic acid acyltransferase)
- AMD1 (adenosylmethionine decarboxylase 1)
- ATF7IP (activating transcription factor 7 interacting protein)
- BBS7 (Bardet-Biedl syndrome 7)
- BCL6 (BCL6 transcription repressor)
- BRD3OS (BRD3 opposite strand)
- CDC42BPA (CDC42 binding protein kinase alpha)
- CLINT1 (clathrin interactor 1)
- CNOT4 (CCR4-NOT transcription complex subunit 4)
- CPNE6 (copine 6)
- CPSF7 (cleavage and polyadenylation specific factor 7)
- DHX8 (DEAH-box helicase 8)
- ETF1 (eukaryotic translation termination factor 1)
- FBXO11 (F-box protein 11)
- GABRP (gamma-aminobutyric acid type A receptor subunit pi)
- HES1 (hes family bHLH transcription factor 1)
- IFT122 (intraflagellar transport 122)
- IGF2R (insulin like growth factor 2 receptor)
- IGFALS (insulin like growth factor binding protein acid labile subunit)
- LOC100508797
- OSGIN1 (oxidative stress induced growth inhibitor 1)
- PLK1 (polo like kinase 1)
- PMAIP1 (phorbol-12-myristate-13-acetate-induced protein 1)
- PMS2P3 (PMS1 homolog 2, mismatch repair system component pseudogene 3)
- SNHG20 (small nucleolar RNA host gene 20)
- SUB1 (SUB1 regulator of transcription)
- TP53BP1 (tumor protein p53 binding protein 1)
- ZNF79 (zinc finger protein 79)
- ZNHIT2 (zinc finger HIT-type containing 2)
- ZNHIT3 (zinc finger HIT-type containing 3)
- ZNHIT6 (zinc finger HIT-type containing 6)
